Organism: Homo sapiens
Source: Harmonizome dataset CM4AI KOLF21J CRISPRi Gene Perturbation Atlas
Set type: gene perturbation
Association: gene-gene perturbation associations by differential expression of gene A following perturbation of gene B
Measurement: gene expression by RNA-seq

Increased expression (240):
AGTR1, MYBPC3, PDZD9, FRMD1, ZNF560, GJB1, MTTP, PAX8, TUBB1, PLXNB3, GPR26, PCDHGB3, NCF1, HORMAD1, CARD16, FAM180B, SCG2, IZUMO3, CYP2E1, NANOS3, AKR1C2, UGT1A8, PON1, MILR1, FAM221B,
GNAT3, TDRD6, VSX1, CHRNB4, NMUR1, SPAG6, ZNF804A, LHX6, EMCN, TMEM52B, IRX1, GPD1, HBM, SPINK13, COPZ2, C9orf152, UBA7, CPB2, NEUROG3, MAGED4, CCDC38, SOWAHB, TCP11, NUDT18, DLL4,
GALNT5, FAM90A12, AANAT, HBG2, ASB11, SMLR1, SLC2A9, RSPH4A, ASB4, GC, GATA4, ASIC3, ELFN2, SQOR, DERPC, SPMAP2L, TEX53, THSD8, SMIM47, LRRC8C-DT, PVALEF, TENT5D, H2BC3, AJM1, LOC112694756,
GPR82, ALKBH6, MS4A13, BBS5, EDAR, C1orf87, PCDHA8, PCDHA6, CD300LG, ATP13A4, OR2A7, CFHR4, XPNPEP2, IL31RA, IDO2, NR1I2, CCR2, NPFF, PIWIL1, TBX5, MIA, ADGRG1, TLR8, C1orf162, SIM2,
CACNA1S, ELF5, ZNF648, LRRC43, TREH, PAGE4, COX6A2, CAGE1, IL1B, KISS1, PPP1R14C, P2RX1, PDZRN4, IL21R, KLF4, TIGD3, GFI1B, APLNR, SHOX2, KCNA6, CLDN34, HSD17B13, S100Z, GCOM1, ANKRD61,
KLK15, GTF2A1L, MYADML2, CITED1, PCDHAC2, ADCY4, SMPD3, SYT5, EVI2A, SLC36A2, OR52N4, C1orf105, NKX6-2, NKX6-1, EPGN, LOC124901449, HK3, DMRTA1, CHIT1, PRR35, GLRB, CRHBP, TRIM7, OR56A3, ITGBL1,
PMP2, IER5L, TEX35, EIF3CL, ALLC, TRIM29, SYTL5, LCP2, MAPK11, LRRC74A, FGF16, NAT16, RNF222, C5AR2, NR2E1, PGM5, IL17B, OXER1, OR51I2, GPRC5D, ADAM20, SCGB1A1, C4orf51, ADCY8, STAG3,
C3orf18, CPEB4, HYCC1, SOX9, RPRM, RAB11B, PHLPP2, FXYD2, MOG, LHX8, ITIH6, HSPA12B, HCLS1, CPM, ARL11, NTSR1, UST, LIN28A, SRPRB, KIF1C-AS1, TCL1A, GARIN2, MEIOC, DCTN5, R3HDM2,
RASD1, MINPP1, TRIM13, COQ4, ZNRF2, OTUD5, ESRP1, ANAPC5, ZNF773, LIN52, JAK2, ZNF185, SMIM11, POU6F2, GSR, CPTP, IST1, ZNHIT6, GART, TMEM222, IER5, SLC38A10, ADAMTS14, TAB2, SCN4A,
CENPO, HDDC2, TMEM243, DYNLL2, SLC25A16, POU3F1, HACE1, CDCA3, ATP6AP1, HS3ST4, ERC2, H4C9, NADK, NBPF20, CALCRL

Decreased expression (133):
DPH1, FAM167B, TMT1B, RASGRF1, PPP1R14A, FAM133A, FBP1, SATL1, CPNE5, IDUA, TFPI, TNFRSF1B, TSLP, ACTA1, SLC9A2, CCDC152, LOX, AVP, SULT6B1, KCNRG, TUBB8, C1orf116, LILRB3, EPHX4, PON3,
BCAS1, NAPSA, SMYD1, SLC7A9, CNR1, SMIM38, EPHA3, STRC, CPLANE2, TPPP2, LOC124904542, MLANA, ITGAL, SHC4, HCN2, BAHCC1, DRD2, CD53, MYOT, RPS27A, TNFRSF13C, CBFA2T2, DGKI, MON1A, HAP1,
HSPE1, SHROOM3, TBC1D10A, GHR, LMLN, THBS3, TSPYL5, PCSK2, CCKBR, MLEC, PANK4, KCTD3, SRM, ICAM3, MAD2L1, LRRC20, IER2, NUDT5, CKAP2, GMFB, FGD6, NMT2, CALCB, FAM171A1, SMC2,
LIN54, TGFB1, FKBP2, DPYD, NOL3, GPR155, C3orf49, TNFAIP3, KCNH6, SSPN, CACNB3, CCDC59, TBCK, DNAH14, INTS12, ZNF552, TLR3, MXRA8, RBPMS, MRAP, ZNF296, TAS2R30, SLC16A8, DOK6, DGUOK,
BCL2, FSTL5, SYCP3, GPR107, PDXDC1, STXBP1, CRYZ, POLR2L, CASP10, VTI1A, RUMY3, ORMDL3, RPS15, NSDHL, RPS6, ANOS1, PCLAF, FKBP14, KANSL2, HBQ1, BCL2L12, ANKRD6, TTLL5, SYNJ1, NDUFV1,
ZBTB14, CEBPG, PINLYP, POP7, PSMB3, CCDC141, PFKP, SLC25A37

Gene list: MAP4
microtubule-associated protein 4. The protein encoded by this gene is a major non-neuronal microtubule-associated protein. This protein contains a domain similar to the microtubule-binding domains of neuronal microtubule-associated protein (MAP2) and microtubule-associated protein tau (MAPT/TAU). This protein promotes microtubule assembly, and has been shown to counteract destabilization of interphase microtubule catastrophe promotion. Cyclin B was found to interact with this protein, which targets cell division cycle 2 (CDC2) kinase to microtubules. The phosphorylation of this protein affects microtubule properties and cell cycle progression. Multiple transcript variants encoding different isoforms have been found for this gene. [provided by RefSeq, Aug 2008] (NCBI Entrez Gene Database, 4134)
